LJP006 HEPG2 24H-PD-0325901-10
Homo sapiens, Enrichr library LINCS L1000 Chem Pert

Set type: genes differentially expressed after treatment with a drug or compound
Resource: https://clue.io/

Up-regulated or higher (48):
- ACSL1 (acyl-CoA synthetase long chain family member 1)
- ADAM10 (ADAM metallopeptidase domain 10)
- ADH1B (alcohol dehydrogenase 1B (class I), beta polypeptide)
- ADO (2-aminoethanethiol dioxygenase)
- AKR1C1 (aldo-keto reductase family 1 member C1)
- AKR1C2 (aldo-keto reductase family 1 member C2)
- C5 (complement C5)
- CCNG2 (cyclin G2)
- DDX17 (DEAD-box helicase 17)
- EDEM1 (ER degradation enhancing alpha-mannosidase like protein 1)
- FBLN1 (fibulin 1)
- GFOD1 (Gfo/Idh/MocA-like oxidoreductase domain containing 1)
- GOLGA8H (golgin A8 family member H)
- GPM6B (glycoprotein M6B)
- GREM1 (gremlin 1, DAN family BMP antagonist)
- HLA-DQA1 (major histocompatibility complex, class II, DQ alpha 1)
- HLA-DQB1 (major histocompatibility complex, class II, DQ beta 1)
- HMGCS2 (3-hydroxy-3-methylglutaryl-CoA synthase 2)
- HMOX1 (heme oxygenase 1)
- HOXA5 (homeobox A5)
- HP (haptoglobin)
- IER5 (immediate early response 5)
- KLF4 (KLF transcription factor 4)
- KYNU (kynureninase)
- LY75 (lymphocyte antigen 75)
- LYST (lysosomal trafficking regulator)
- MEGF9 (multiple EGF like domains 9)
- NBPF10 (NBPF member 10)
- PCDH7 (protocadherin 7)
- PCDH9 (protocadherin 9)
- PIK3R1 (phosphoinositide-3-kinase regulatory subunit 1)
- PPFIBP2 (PPFIB scaffold protein 2)
- PRKAR2B (protein kinase cAMP-dependent type II regulatory subunit beta)
- RABGAP1L (RAB GTPase activating protein 1 like)
- SCPEP1 (serine carboxypeptidase 1)
- SEPTIN8 (septin 8)
- SERINC5 (serine incorporator 5)
- SPINK1 (serine peptidase inhibitor Kazal type 1)
- ST3GAL5 (ST3 beta-galactoside alpha-2,3-sialyltransferase 5)
- TBX2 (T-box transcription factor 2)
- TF (transferrin)
- TGFA (transforming growth factor alpha)
- TSKU (tsukushi, small leucine rich proteoglycan)
- TXNIP (thioredoxin interacting protein)
- UGT2B15 (UDP glucuronosyltransferase family 2 member B15)
- VAT1 (vesicle amine transport 1)
- WDTC1 (WD and tetratricopeptide repeats 1)
- ZSCAN18 (zinc finger and SCAN domain containing 18)

Down-regulated or lower (80):
ABLIM1, ACTN1, AKAP12, ALDH1A3, APP, AREG, ARHGAP29, CCL20, CCN2, CEMIP, CEP15, CILP, CXCL10, CXCL13, CXCL9, CYCS, DCN, DKK1, DNAJA3, DUSP6, EIF2S1, EPHA2, FHL2, GLRX, GTF3A,
GYG1, HOPX, HSD17B11, ICAM1, IER3, IFITM3, IGKV4-1, INPP1, ITGB5, KRT18, KRT8, LMCD1, LPAR6, LUM, LYZ, MAFF, MAP2K3, MRPL15, MSLN, MT1E, MT1F, MT1G, MT1H, MT2A, NME1,
NOLC1, NOP16, NPM1, ODC1, PNP, POLR2L, PTGER3, RBPMS, RPS2, SERPINB1, SERPINE1, SERPING1, SGCB, SLC16A3, SLC2A1, SLC35G2, SLC38A1, SLC5A6, SOX4, SPARC, TFRC, TGFBR2, THBS1, THBS2, TIMP1,
TM4SF1, TNFRSF12A, TSPAN4, WT1, XBP1
